Organism: Homo sapiens
Source: CM4AI KOLF21J CRISPRi Gene Perturbation Atlas, Harmonizome

Up-regulated genes (358):
TARS3, MPHOSPH10, GGACT, BICD1, RS1, C1QTNF9, PLEKHG7, LHX2, LGALS2, FOXP3, LDB2, SLC7A14, C19orf44, FCN3, SLC46A3, MYH15, SPAG8, APPL1, ADH6, SYT4, RPLP1, PAX6, TMOD4, NUDT18, BTBD16,
EPN3, H4C1, RPS24, B3GNT8, RPS19, ERVV-1, DNAH10, GAPDH, TEX11, TMPRSS6, FGF19, BLOC1S2, TMEM190, ST6GAL1, FNDC11, SF3A1, PTK6, COL7A1, ZFP2, ZNF850, KLK11, TSGA13, ZNF761, CLCF1, APRT,
KIN, LRRC43, PDE4C, TEKT5, MT1A, ARL17B, ZPLD1, LGSN, TUBB2A, TPPP3, NRGN, MAB21L2, ALDH3B1, SSU72, EFCAB12, STOML2, PITX3, SPMIP11, SOST, PIGS, CYP2E1, HAPLN2, CHRDL2, MAPK12, RBP7,
HOXD3, TMEM179, PTPN7, NUDT12, TLR7, PLA2G10, LRTM3, VSTM2A, AMER2, LOC124903233, ZNF446, MYL12A, VN1R2, SLC25A22, GIP, NPAT, ATOH1, EDAR, LGALS9, FBP1, AADACL3, NUDT16L1, TIE1, RDH8, HRH1,
CABP4, DNAJC3, LIPH, RPL21, OR2F1, TNFAIP3, DRD2, SVOP, UQCRQ, SCUBE2, H4C14, GABRA4, ISL1, ALKAL2, FAM216B, DRICH1, SAPCD1, BHLHE40, SHBG, MIA, MOG, PMVK, SRGAP1, SLC5A11, SMCO2,
KLF2, C1orf87, C11orf97, TFEB, HCRTR1, ARMH2, INSM1, KISS1, SLC39A8, PEAK3, RPL6, STS, PCLO, SIM1, BLNK, TUBE1, GOLGA6C, PFKFB1, DUSP15, POLDIP2, MTTP, MRPS26, EPHA3, UNC45B, RPL10,
TGM3, C6orf58, PI16, RPGRIP1, CARMIL3, CCDC191, ADGB, RPL26, NXPE1, RPS12, RPL8, HLA-E, P3H3, RPL22, WFDC13, APOC4, MOCOS, OPN5, IMPG1, CDC26, CRBN, FPR2, HKDC1, SCNN1G, CCDC13,
PDLIM7, PIK3R6, PTGDR, ENTPD3, PCDHAC1, COL6A5, OR1D2, CLEC16A, RPEL1, DSG3, UQCC3, PAQR6, RAG1, SPSB2, OSBPL7, ARL6IP1, KCNF1, PHACTR2, TOP1MT, OPN1SW, NOTO, GPR32, TXNL1, DCAF12L2, IL12A,
MEP1B, SERPINB4, TMX4, GAS2L1, BATF2, ZNF804A, RPL12, LRRTM4, RFTN2, SOHLH2, TNNT1, MUC19, PEAR1, RPL14, PCDHA6, ERAP2, CCNG2, PSKH2, FXYD2, CA7, DBI, KDSR, FTL, SIDT1, HRH4,
CIMAP2, SEMA6A, CACNG5, KIAA2012, TAS2R3, PSKH1, FNDC1, STAP1, KREMEN2, MMP3, DPH3, SLC9A9, FILIP1, RGS7, BTK, MYH4, XDH, SCGN, GPR183, GABRR2, UBL4A, ACKR2, CDK5R2, KANSL2, HNF4A,
SPDYE11, CX3CL1, PITX2, GABRQ, SLC26A3, SPATA2, OTOP1, RTBDN, ART4, ULBP3, GATA2, MYOM3, KIAA0825, LRRD1, CD160, MATK, CRMP1, CRYBB3, NDUFS1, POLR2G, MEIS1, ELK4, ASCL4, TOMM20L, AHNAK2,
MSX2, RPL23A, MAFG, RPL18A, TRMO, PCDH20, EOMES, TCEAL8, RGS4, CAP2, COMP, BUB3, RPL30, RPL9, MAP3K7CL, AKAP17A, PTP4A1, SH2D5, RNF128, VIT, SLC31A2, CCT5, CNMD, RPS13, ELAVL4,
RAD21L1, DNAH2, GSDMA, OR10G3, LMO2, APOBEC3D, RPL35A, SLC22A15, OXGR1, ADAT3, APOBEC3H, ELK3, GUK1, PCDH19, AKNAD1, CKB, CUL7, RAI2, LTBP2, CCDC87, PF4V1, LRWD1, AP5Z1, TESK2, PCDHA13,
SPDEF, SOX18, CCDC92B, FAM163A, CLDN18, RPS10, STARD8, TCERG1L, MST1, FBXO34, ACVRL1, FAM186B, SPTBN2, PLIN4, TIMM13, HSD3B7, EBF2, TBC1D30, MOB1A, MEDAG, ZNF660-ZNF197, LY6G5C, RASD1, CSTB, MRPL58,
CATSPERZ, REEP5, LGALS4, KRT17, QPCT, SETD7, FKBP1C, FHL3

Silenced gene: ENY2
